Organism: Homo sapiens
Source: Enrichr library Proteomics Drug Atlas 2023
Set type: proteins whose abundance changes after treatment with a compound
Resource: https://www.nature.com/articles/s41587-022-01539-0

Up-regulated or higher (147):
- MMACHC (metabolism of cobalamin associated C)
- SLC2A1 (solute carrier family 2 member 1)
- ABTB1 (ankyrin repeat and BTB domain containing 1)
- RABEP1 (rabaptin, RAB GTPase binding effector protein 1)
- CCDC138 (coiled-coil domain containing 138)
- NUP62 (nucleoporin 62)
- OPTN (optineurin)
- SGMS2 (sphingomyelin synthase 2)
- COBL (cordon-bleu WH2 repeat protein)
- FSTL1 (follistatin like 1)
- USP6NL (USP6 N-terminal like)
- CBX7 (chromobox 7)
- LAMP2 (lysosome associated membrane protein 2)
- CDC25B (cell division cycle 25B)
- RNF185 (ring finger protein 185)
- KIAA0513 (KIAA0513)
- FMNL3 (formin like 3)
- BCL6 (BCL6 transcription repressor)
- L1CAM (L1 cell adhesion molecule)
- BMP4 (bone morphogenetic protein 4)
- GALT (galactose-1-phosphate uridylyltransferase)
- TNNC2 (troponin C2, fast skeletal type)
- MYL3 (myosin light chain 3)
- UBQLN2 (ubiquilin 2)
- CSTF2 (cleavage stimulation factor subunit 2)
- LZTS1 (leucine zipper tumor suppressor 1)
- TSR2 (TSR2 ribosome maturation factor)
- HNRNPC (heterogeneous nuclear ribonucleoprotein C)
- NFAT5 (nuclear factor of activated T cells 5)
- ITGB8 (integrin subunit beta 8)
- GLRX (glutaredoxin)
- TTLL4 (tubulin tyrosine ligase like 4)
- TULP3 (TUB like protein 3)
- TPM2 (tropomyosin 2)
- LSM1 (LSM1 homolog, mRNA degradation associated)
- PIK3CD (phosphatidylinositol-4,5-bisphosphate 3-kinase catalytic subunit delta)
- COX10 (cytochrome c oxidase assembly factor heme A:farnesyltransferase COX10)
- FIZ1 (FLT3 interacting zinc finger 1)
- DHRS1 (dehydrogenase/reductase 1)
- AASDH (aminoadipate-semialdehyde dehydrogenase)
- ERICH5 (glutamate rich 5)
- RASSF2 (Ras association domain family member 2)
- PHETA1 (PH domain containing endocytic trafficking adaptor 1)
- ZMYM6 (zinc finger MYM-type containing 6)
- BDNF (brain derived neurotrophic factor)
- DDAH2 (DDAH family member 2, ADMA-independent)
- KLHL23 (kelch like family member 23)
- PPTC7 (protein phosphatase targeting COQ7)
- RBL2 (RB transcriptional corepressor like 2)
- LTBP1 (latent transforming growth factor beta binding protein 1)
- FKBP14 (FKBP prolyl isomerase 14)
- GATA2 (GATA binding protein 2)
- SLC3A2 (solute carrier family 3 member 2)
- AKAP6 (A-kinase anchoring protein 6)
- SERBP1 (SERPINE1 mRNA binding protein 1)
- ZNF587 (zinc finger protein 587)
- CALU (calumenin)
- MYPOP (Myb related transcription factor, partner of profilin)
- MRPL42 (mitochondrial ribosomal protein L42)
- SH3BP4 (SH3 domain binding protein 4)
- TMEM160 (transmembrane protein 160)
- CNNM1 (cyclin and CBS domain divalent metal cation transport mediator 1)
- SGTB (small glutamine rich tetratricopeptide repeat co-chaperone beta)
- FADS3 (fatty acid desaturase 3)
- VSNL1 (visinin like 1)
- ZMAT5 (zinc finger matrin-type 5)
- NDRG2 (NDRG family member 2)
- ZNF91 (zinc finger protein 91)
- NDUFS8 (NADH:ubiquinone oxidoreductase core subunit S8)
- HSPA1L (heat shock protein family A (Hsp70) member 1 like)
- DES (desmin)
- PEX5 (peroxisomal biogenesis factor 5)
- HDHD3 (haloacid dehalogenase like hydrolase domain containing 3)
- PSMC1 (proteasome 26S subunit, ATPase 1)
- HMGCR (3-hydroxy-3-methylglutaryl-CoA reductase)
- MISP3 (MISP family member 3)
- CTDNEP1 (CTD nuclear envelope phosphatase 1)
- ITGB3BP (integrin subunit beta 3 binding protein)
- MSX1 (msh homeobox 1)
- PARP3 (poly(ADP-ribose) polymerase family member 3)
- PML (PML nuclear body scaffold)
- NCOA1 (nuclear receptor coactivator 1)
- PMF1 (polyamine modulated factor 1)
- UBAP1 (ubiquitin associated protein 1)
- LYRM1 (LYR motif containing 1)
- TMEM94 (transmembrane protein 94)
- MED12L (mediator complex subunit 12L)
- EPHB3 (EPH receptor B3)
- TANK (TRAF family member associated NFKB activator)
- FTL (ferritin light chain)
- MAN2B1 (mannosidase alpha class 2B member 1)
- RILPL2 (Rab interacting lysosomal protein like 2)
- NFU1 (NFU1 iron-sulfur cluster scaffold)
- TMT1A (thiol methyltransferase 1A)
- HELB (DNA helicase B)
- SLC2A3 (solute carrier family 2 member 3)
- WDR35 (WD repeat domain 35)
- PALM (paralemmin)
- WDR19 (WD repeat domain 19)
- ZNF776 (zinc finger protein 776)
- LYSMD2 (LysM domain containing 2)
- ZSWIM1 (zinc finger SWIM-type containing 1)
- MCU (mitochondrial calcium uniporter)
- ENTR1 (endosome associated trafficking regulator 1)
- MTM1 (myotubularin 1)
- NFKBIA (NFKB inhibitor alpha)
- CDCA4 (cell division cycle associated 4)
- MED10 (mediator complex subunit 10)
- DOCK11 (dedicator of cytokinesis 11)
- PIH1D1 (PIH1 domain containing 1)
- SLC1A3 (solute carrier family 1 member 3)
- KANK2 (KN motif and ankyrin repeat domains 2)
- BLOC1S5 (biogenesis of lysosomal organelles complex 1 subunit 5)
- COPE (coat protein complex I subunit epsilon)
- NEB (nebulin)
- TMEM128 (transmembrane protein 128)
- TUBAL3 (tubulin alpha like 3)
- DCTN2 (dynactin subunit 2)
- DPY30 (dpy-30 histone methyltransferase complex regulatory subunit)
- GRID1 (glutamate ionotropic receptor delta type subunit 1)
- LAMTOR3 (late endosomal/lysosomal adaptor, MAPK and MTOR activator 3)
- HPCAL4 (hippocalcin like 4)
- ANKRD12 (ankyrin repeat domain 12)
- ARMC7 (armadillo repeat containing 7)
- RASSF3 (Ras association domain family member 3)
- CALM2 (calmodulin 2)
- TIMP2 (TIMP metallopeptidase inhibitor 2)
- AMD1 (adenosylmethionine decarboxylase 1)
- PPP1R14C (protein phosphatase 1 regulatory inhibitor subunit 14C)
- LRP5 (LDL receptor related protein 5)
- SOX4 (SRY-box transcription factor 4)
- EHD2 (EH domain containing 2)
- SLC17A5 (solute carrier family 17 member 5)
- TRPT1 (tRNA phosphotransferase 1)
- OTX1 (orthodenticle homeobox 1)
- DNAJC25 (DnaJ heat shock protein family (Hsp40) member C25)
- MCFD2 (multiple coagulation factor deficiency 2, ER cargo receptor complex subunit)
- OTULINL (OTU deubiquitinase with linear linkage specificity like)
- SLC38A2 (solute carrier family 38 member 2)
- PICK1 (protein interacting with PRKCA 1)
- ZNRF1 (zinc and ring finger 1)
- KSR1 (kinase suppressor of ras 1)
- SRD5A3 (steroid 5 alpha-reductase 3)
- ARL4C (ARF like GTPase 4C)
- FAM177A1 (family with sequence similarity 177 member A1)
- SS18L1 (SS18L1 subunit of BAF chromatin remodeling complex)
- ZFHX4 (zinc finger homeobox 4)

Down-regulated or lower (146):
- TIMM10 (translocase of inner mitochondrial membrane 10)
- TSPAN4 (tetraspanin 4)
- UPP1 (uridine phosphorylase 1)
- ZNF729 (zinc finger protein 729)
- ATP5PF (ATP synthase peripheral stalk subunit F6)
- TMSB10 (thymosin beta 10)
- HIPK2 (homeodomain interacting protein kinase 2)
- PRKCQ (protein kinase C theta)
- ABHD18 (abhydrolase domain containing 18)
- DHRS11 (dehydrogenase/reductase 11)
- ANK2 (ankyrin 2)
- PSAT1 (phosphoserine aminotransferase 1)
- SLC1A4 (solute carrier family 1 member 4)
- CEBPB (CCAAT enhancer binding protein beta)
- N4BP2 (NEDD4 binding protein 2)
- LRATD2 (LRAT domain containing 2)
- SNTA1 (syntrophin alpha 1)
- NRP1 (neuropilin 1)
- HOXA9 (homeobox A9)
- HBS1L (HBS1 like translational GTPase)
- ADGRE2 (adhesion G protein-coupled receptor E2)
- ALKBH5 (alkB homolog 5, RNA demethylase)
- CCDC9B (coiled-coil domain containing 9B)
- MYC (MYC proto-oncogene, bHLH transcription factor)
- BHLHE40 (basic helix-loop-helix family member e40)
- LRRC8B (leucine rich repeat containing 8 VRAC subunit B)
- WDR5B (WD repeat domain 5B)
- EEF2KMT (eukaryotic elongation factor 2 lysine methyltransferase)
- ZNF692 (zinc finger protein 692)
- VWDE (von Willebrand factor D and EGF domains)
- GPANK1 (G-patch domain and ankyrin repeats 1)
- GLRX2 (glutaredoxin 2)
- PNPLA2 (patatin like domain 2, triacylglycerol lipase)
- ZNF22 (zinc finger protein 22)
- AUNIP (aurora kinase A and ninein interacting protein)
- PLIN2 (perilipin 2)
- TIMM8A (translocase of inner mitochondrial membrane 8A)
- MID1IP1 (MID1 interacting protein 1)
- ERC2 (ELKS/RAB6-interacting/CAST family member 2)
- MFAP3 (microfibril associated protein 3)
- ENSA (endosulfine alpha)
- PLAAT3 (phospholipase A and acyltransferase 3)
- RFFL (ring finger and FYVE like domain containing E3 ubiquitin protein ligase)
- S100A14 (S100 calcium binding protein A14)
- KLHDC2 (kelch domain containing 2)
- FBXW4 (F-box and WD repeat domain containing 4)
- TMEM230 (transmembrane protein 230)
- PCK2 (phosphoenolpyruvate carboxykinase 2, mitochondrial)
- DHRS3 (dehydrogenase/reductase 3)
- SESN2 (sestrin 2)
- GPT2 (glutamic--pyruvic transaminase 2)
- FAM135A (family with sequence similarity 135 member A)
- HM13 (histocompatibility minor 13)
- COMMD5 (COMM domain containing 5)
- ADPRH (ADP-ribosylarginine hydrolase)
- HOXB9 (homeobox B9)
- CR2 (complement C3d receptor 2)
- MUS81 (MUS81 structure-specific endonuclease subunit)
- MYNN (myoneurin)
- CENPV (centromere protein V)
- FYRD1 (FYRN and FYRC domains INO80 complex interactor 1)
- DENND5A (DENN domain containing 5A)
- FDFT1 (farnesyl-diphosphate farnesyltransferase 1)
- BOK (BCL2 family apoptosis regulator BOK)
- NAA38 (N-alpha-acetyltransferase 38, NatC auxiliary subunit)
- ABCB1 (ATP binding cassette subfamily B member 1)
- BHLHA15 (basic helix-loop-helix family member a15)
- KCTD6 (potassium channel tetramerization domain containing 6)
- NPDC1 (neural proliferation, differentiation and control 1)
- SNAPC3 (small nuclear RNA activating complex polypeptide 3)
- EIF2B4 (eukaryotic translation initiation factor 2B subunit delta)
- ADIPOR1 (adiponectin receptor 1)
- NOS1AP (nitric oxide synthase 1 adaptor protein)
- SLC7A11 (solute carrier family 7 member 11)
- COL14A1 (collagen type XIV alpha 1 chain)
- TIGD5 (tigger transposable element derived 5)
- KLHL5 (kelch like family member 5)
- HNRNPK (heterogeneous nuclear ribonucleoprotein K)
- LSM5 (LSM5 homolog, U6 small nuclear RNA and mRNA degradation associated)
- NR1D2 (nuclear receptor subfamily 1 group D member 2)
- KMT2E (lysine methyltransferase 2E (inactive))
- RTN4R (reticulon 4 receptor)
- ZC3HAV1 (zinc finger CCCH-type containing, antiviral 1)
- DALRD3 (DALR anticodon binding domain containing 3)
- BEND7 (BEN domain containing 7)
- PIGW (phosphatidylinositol glycan anchor biosynthesis class W)
- NAA20 (N-alpha-acetyltransferase 20, NatB catalytic subunit)
- ZBTB6 (zinc finger and BTB domain containing 6)
- ALG6 (ALG6 alpha-1,3-glucosyltransferase)
- FAM241A (family with sequence similarity 241 member A)
- EVL (Enah/Vasp-like)
- CETN1 (centrin 1)
- TMEM208 (transmembrane protein 208)
- DMWD (DM1 locus, WD repeat containing)
- TDG (thymine DNA glycosylase)
- MKS1 (MKS transition zone complex subunit 1)
- MT1F (metallothionein 1F)
- NPEPL1 (aminopeptidase like 1)
- ZNF691 (zinc finger protein 691)
- AP5Z1 (adaptor related protein complex 5 subunit zeta 1)
- PRKAA2 (protein kinase AMP-activated catalytic subunit alpha 2)
- PAAF1 (proteasomal ATPase associated factor 1)
- TMC4 (transmembrane channel like 4)
- TRIB3 (tribbles pseudokinase 3)
- BAK1 (BCL2 antagonist/killer 1)
- ENTPD2 (ectonucleoside triphosphate diphosphohydrolase 2)
- TMEM131L (transmembrane 131 like)
- BTBD3 (BTB domain containing 3)
- COMTD1 (catechol-O-methyltransferase domain containing 1)
- TNK2 (tyrosine kinase non receptor 2)
- SLC25A37 (solute carrier family 25 member 37)
- B4GALT7 (beta-1,4-galactosyltransferase 7)
- STC2 (stanniocalcin 2)
- PGGHG (protein-glucosylgalactosylhydroxylysine glucosidase)
- TMEM134 (transmembrane protein 134)
- FAM3A (FAM3 metabolism regulating signaling molecule A)
- ASNS (asparagine synthetase (glutamine-hydrolyzing))
- PAQR7 (progestin and adipoQ receptor family member 7)
- IKZF5 (IKAROS family zinc finger 5)
- FAM107B (family with sequence similarity 107 member B)
- CCDC90B (coiled-coil domain containing 90B)
- RDH10 (retinol dehydrogenase 10)
- KRT222 (keratin 222)
- NAGPA (N-acetylglucosamine-1-phosphodiester alpha-N-acetylglucosaminidase)
- TSPAN31 (tetraspanin 31)
- GPCPD1 (glycerophosphocholine phosphodiesterase 1)
- SLC25A16 (solute carrier family 25 member 16)
- NRIP1 (nuclear receptor interacting protein 1)
- TOPORS (TOP1 binding arginine/serine rich protein, E3 ubiquitin ligase)
- RNF145 (ring finger protein 145)
- PYCR2 (pyrroline-5-carboxylate reductase 2)
- FARP1 (FERM, ARH/RhoGEF and pleckstrin domain protein 1)
- SOX12 (SRY-box transcription factor 12)
- ATP23 (ATP23 metallopeptidase and ATP synthase assembly factor homolog)
- SMOX (spermine oxidase)
- LRIG3 (leucine rich repeats and immunoglobulin like domains 3)
- STXBP5 (syntaxin binding protein 5)
- TEDC2 (tubulin epsilon and delta complex 2)
- GALNT14 (polypeptide N-acetylgalactosaminyltransferase 14)
- RXRG (retinoid X receptor gamma)
- GOLGA1 (golgin A1)
- ELFN1 (extracellular leucine rich repeat and fibronectin type III domain containing 1)
- ZNF142 (zinc finger protein 142)
- UNC13C (unc-13 homolog C)
- SLC19A2 (solute carrier family 19 member 2)
- CDC42EP1 (CDC42 effector protein 1)

Set: SC 560
